# Cell-essential genes in SF539

Organism: Homo sapiens
Source: BioGRID ORCS
Library: Human CRISPR Library v.1.1 (CRISPRn, knockout, Cas9)
Format: Pool, negative selection
Genes scored: 17995
Analysis: BAGEL
Hit criterion: Score.1 (Bayes Factor) > 0.0
Study: Behan FM (2019), PMID 30971826

Genes with a Scaled Bayesian Factor (BF) greater than 0 were identified as fitness genes (hits) for this cell line in this CRISPR screen. The modified BAGEL analysis computed gene-level BFs by the sgRNAs by averaging them instead of summing them. A 5% FDR threshold was used.

Hits (1558):
NUBP1, NSF, NPIPA5, NIFK, SNU13, NEDD8, NDC1, NAT10, CIAO3, MED6, MED4, MED11, MCM2, MAT2A, MAD2L1, LSM5, LSM3, LSM2, LRR1, KIF23, KIF11, IMP3, IARS1, HSPA9, HNRNPK,
HMGCS1, GUK1, GTPBP4, GPN2, RACK1, FBXO42, FAM86B1, EIF4A3, EIF3F, EIF3D, EIF3B, EIF3A, EIF1AX, EFTUD2, DHDDS, DBR1, DARS1, CSE1L, CPSF2, COPB2, CHMP4B, CHMP2A, CDK1, CDC16, CCT8,
CCT4, CCT3, YJU2, BIRC5, BCL2L2-PABPN1, BANF1, AURKB, ATP6V1A, ATP6V0C, ANAPC1, ALG1, ALDOA, ACTR2, ABCE1, TSLIG1, XRCC6, VRK1, VPS25, USP18, UBTF, UBL5, UBE2I, TUBB, THOC2, TCP1,
TARDBP, SRP54, SRP19, SOD1, SNRPG, SNRPF, SNRPE, SNRPD3, SNRPD1, SNRPA1, SF3B3, SF3A3, SF1, SBDS, RRM1, RPSA, RPS8, RPS4X, RPS3, RPS29, RPS28, RPS27A, RPS23, RPS21, RPS19,
RPS16, RPS15, RPS14, RPS13, RPS11, RPL7, RPL6, RPL5, RPL37A, RPL36A, RPL34, RPL32, RPL31, RPL30, RPL3, RPL27A, RPL26, RPL23A, RPL23, RPL21, RPL19, RPL18A, RPL17, RPL15, RPL12,
RPL11, RPL10A, RGPD6, RCC1, RBBP4, RAN, PSMB3, PSMA7, PSMA6, PSMA3, PSMA2, PRPF38A, PRPF31, PRMT1, PRELID1, PPWD1, PPIL2, POLR3A, POLR2B, POLR2A, PLGLB2, PHB2, PHB1, PCYT1A, PCNA,
PAK1IP1, LTO1, NUTF2, NUP155, NUP133, PKMYT1, INTS9, SF3B2, YARS1, PRELID3B, NOP16, CDC42, UTP15, PPP4C, ANAPC10, LYRM4, UPF2, CPSF3, AARS1, RPA3, WDR1, RPL36, GTF2A2, SNRNP200, TRIAP1,
EEF1A1, RPS12, RPL8, POLR3B, POLD1, COPS5, YRDC, UBE2G2, PPAN, NHLRC2, ARIH1, GINS4, TOP2A, CDC45, SARS1, EIF4E, UBA52, SMU1, GMPPB, FERMT2, DDX54, SNRPB2, SF3B5, PSMC6, H3C13,
PFDN2, PAFAH1B1, NARS1, LSM7, RRN3, RPL7A, ERH, KIF18A, CDK7, PLK1, POLR2K, SACM1L, PSMA1, MT1H, IPO11, ARL2, EIF4A1, WDR18, TICRR, CENPW, TIMM9, WDR75, RPS7, NDUFC2-KCTD14, USP39,
GSPT1, RPS5, DKC1, EIF6, RHEB, CTDP1, PSMD6, TBCB, ESPL1, PUF60, PMPCB, CNOT3, MPHOSPH10, TBC1D3F, COPB1, RANGAP1, GGPS1, COPS2, DMAP1, TRMT112, ARPC4, RPL38, EIF3G, GPX4, RSL24D1,
E2F3, TINF2, RPS20, GEMIN8, BUB3, RUVBL2, ORC6, H2BC7, RPL13, SPOUT1, MFAP1, CDC23, WDR77, CENPN, EEF2, DTL, LARS1, GTF2B, UFD1, GNL3, RBMX, NAA50, MDN1, UXT, SF3B6,
MCM7, LAS1L, DAD1, SRSF2, ALG2, LCE1E, VCP, TRMT5, TMED10, ERCC3, ZBTB35, POLR1F, POLR2G, NCBP2, SKIC8, NUP93, PSMC3, CDC27, ELAC2, HSPE1, U2AF2, SRSF3, TPX2, PTPN11, ILF3,
SNUPN, TTC27, GTF2E2, ACTR10, CCT6A, AQR, PSMG4, NCBP1, DTYMK, SART3, UFC1, NELFCD, HNRNPL, PRPF19, MARS1, RPP21, LONP1, ALG1L1P, CENPM, FARSB, PSMB2, WEE1, TRNT1, RIOK2, RAB18,
NCAPG, SMC5, TUBG1, RBM14, H2BC3, WDR43, GINS1, NUP85, OSGEP, SPRTN, RPLP1, CRNKL1, SPCS3, SEC13, DDX18, PSMA5, CARS1, SRBD1, SNRNP25, PSMD3, NAA38, RPL24, TXNL4B, VPS28, MAK16,
POLR2F, METTL16, CCNH, TAF6L, RRS1, SNAPC5, NUCLEOLIN, KPNB1, FDXR, TRAPPC1, EIF2B2, ACTL6A, GGTLC2, DYNLRB1, ADAR, RPLP2, WDR33, SUPT16H, LUC7L3, KAT8, SF3B4, CDC5L, ADSL, SMC4, PSMB4,
PRPF8, POLR3E, POLR2C, UBE2M, CDC6, RFC5, XPO1, POLR3K, GTF3C5, CDT1, TOMM22, DUT, SSU72, TOP3A, TRAPPC8, SS18L2, PDPK1, TONSL, PPP1R8, NSL1, RBM17, KIN, ENY2, PCID2, ECD,
RSL1D1, PLK4, TIMM13, PES1, PCBP2, CHEK1, TIMM10, CEBPZ, EXOSC6, SPC25, KARS1, UTP4, COPS6, NSMCE2, SNRPB, CIAO2B, SEC61A1, POLR2D, CIAO1, HEATR1, CTCF, GINS2, TSR2, PHF5A, TARS1,
POP5, PMF1, DDX49, THG1L, CDC7, SLC35B1, CCNK, DDB1, EFL1, EXOSC7, WDR82, STRAP, SUPT5H, TPT1, EXOSC2, RAD51, RRP9, RRP7A, PRIM1, USP5, DNAJA3, LSM4, WDHD1, HSCB, CFLAR,
COPZ1, VDAC1, TIPARP, RINT1, NAA15, INTS11, HAUS1, RIOK1, ACTR1A, XAB2, NOP58, COPS8, POLA2, ELOB, MED28, URB2, ISCU, DIMT1, PAM16, OGT, CKAP5, INTS4, DDX47, CHCHD4, VIRMA,
TUBA1C, ARMC7, RPP25L, MED31, CPSF6, NRDE2, PFDN5, SDE2, TUT1, ATP6V1C1, GET3, SPC24, H2AC14, WDR3, RPAP1, CHAF1A, PPP1R12A, TPR, DDX56, ABCB7, USPL1, CLP1, DR1, ITGAV, PGGT1B,
DCTN6, CRCP, GPN1, INTS2, PDCD11, POLR1B, DYNC1I2, DNM1L, RFC4, RPF2, SPDL1, IGBP1, DHX9, RPS18, AFG2B, CDK9, SPNS1, BCCIP, XRN2, TUBGCP4, RTCB, METTL14, MED20, TP53RK, SNF8,
NUDT21, DNAJC11, RAC1, VARS1, HYPK, SAE1, DHX37, SUPT3H, NRF1, RABGGTB, DHFR, FCF1, ETF1, GTF2E1, POLR2H, SCFD1, SKA1, ATR, SDAD1, FDPS, RPS15A, PRPF38B, ERCC2, CRKL, DDOST,
THAP5, ATP6V1B2, RAE1, RPS24, DONSON, MCM6, SAP30BP, COPA, PPA1, BUD23, NVL, PWP2, DNAAF10, THOC3, TSR1, MFN2, PRMT5, NCAPG2, PPP1R7, FECH, U2AF1, DDX20, PSMC2, MCM3AP, EIF3I,
DBF4, PRC1, KRTAP5-10, CENPK, TNPO3, NPM1, MCM5, NEDD1, PSMB7, INCENP, POLR3H, NPLOC4, TXNL4A, SKP1, RPP30, MTREX, TOP1, NAPA, SMC1A, ACTR3, ORC4, SNRPD2, SNRNP27, RABL2A, PSMA4,
BTAF1, CSNK2B, CLNS1A, USP17L5, RPL14, SMC6, AFG3L2, ALG11, SF3A2, EIF2B4, BRF2, RPP14, POLR3C, PPP2R2A, CCT2, ISG15, WARS1, MTBP, POMP, BNIP1, POLR2E, CCT7, RRP15, NSA2, SF3A1,
RPLP0, FARSA, DDX10, PFDN1, UTP20, SRSF7, MRTO4, GTF2H2C, AIFM1, EPRS1, RPA2, CDC123, NIP7, RPL27, SOD2, MED17, HAUS5, EIF1AD, STEEP1, HNRNPH1, SKP2, AIRIM, MYH9, PKM, SSRP1,
SNW1, RPS9, TPRKB, RPP38, GEMIN6, CDC37, TBCA, XRCC5, CWC22, PMF1-BGLAP, PPP2R1A, RRP1, POP7, ORC3, RASA4, COPG1, SRSF1, HNRNPU, PCBP1, RACGAP1, PNO1, TAF1C, NUP160, RBBP5, LGALS9C,
WDR12, ARF4, MED22, TRAPPC3, RPA1, TOPBP1, CCT5, NOL9, SNAPC1, BOP1, SMC3, CFAP298, SNAPC3, CHAF1B, GRPEL1, ELL, SPCS2, CINP, LSM10, LSM6, NELFA, MASTL, TAF6, RFC2, NOP14,
RPL7L1, UBA1, POLR2I, ARCN1, POLE, ICE1, KANSL2, ANAPC4, WDR70, RBBP6, C19orf53, CCNA2, PRAMEF6, AAMP, SEH1L, MAP3K7, RUVBL1, POLR2L, RMP64, MVD, H2BC9, TTC1, NUBP2, COPS4, ATL2,
GTF3C4, SUPT6H, TRAPPC2, YTHDF2, POLE2, RPE, BET1, ATP1A1, HAUS3, ZPR1, STAT1, SMNDC1, RPL4, RPL35, POLR3F, NLE1, SCD, HNRNPM, RPL13A, H2BC4, ATP6V1G1, POLD3, NOL10, BRF1, TFIP11,
EIF3M, INTS5, SYS1, POT1, HJURP, RPS6, RPL18, SIN3A, AFG2A, SMARCA5, ZBTB11, CHMP3, LSM11, RFC3, ARFRP1, H2BC15, EIF3CL, PSMD1, NELFB, ANAPC2, PSMB5, GPS1, TANGO6, PYROXD1, H2AC17,
UTP6, RGPD1, NUP98, WDR25, SEM1, TXN, DNMT1, DHPS, NUF2, SNAPC4, POLR1C, NRBP1, ATP2A2, GLRX3, CSTF3, CMPK1, SAP18, FNTA, EIF2B5, EIF2S1, NMD3, GMPS, CHMP7, EWSR1, DDX59,
SLU7, BRIX1, FDX2, AK6, EXOC3, UBE2C, PTDSS1, RAD1, PDRG1, RCL1, HAUS4, GNB1L, EEF1B2, TUBA1B, ATP6V1E1, CENPE, VMP1, GFER, BIRC2, NGDN, SMC2, NCAPH2, TFDP1, EXOSC4, PTPA,
UBB, NDOR1, VPS4A, UTP25, OIP5, NAA20, YAE1, SUPT7L, DDX52, RBM19, SAMM50, BMS1, PDCD6IP, PGD, POP1, GTF3A, TUBGCP6, GOLGA6A, GTF2H4, BAP1, ATXN10, SNRNP70, CTNNBL1, YEATS4, POTEI,
RARS1, ORC5, CDK11A, GOSR2, INO80, ILF2, TOMM20, SLC31A1, RPL22, TIMELESS, MMS19, PPP1CB, ERCC6L, PWP1, BRD2, PGK1, MCM4, NSMCE3, HAUS7, EXOSC3, NACA, RHOQ, DDX21, INTS15, NHP2,
COPE, MZT1, SBNO1, EIF3J, ITGB5, NOL6, IMP4, MBTPS1, MCM3, TAF1A, CDC73, PELO, GET1, H2BC11, INTS7, YBX1, GEMIN5, RBM10, NCAPD3, WTAP, ADAT3, CHMP6, NAMPT, DHX36, NUP205,
PSMG3, SRPRA, MED30, BUB1, SETD1A, GARS1, RPN1, UBE2H, PNPT1, YKT6, H3-4, GEMIN4, MLST8, XRN1, FNTB, RAMAC, ALG14, TCOF1, TUBGCP2, LCE1A, CHERP, INTS10, LIN7C, PSMD11, WDR36,
TAF1, SRP72, PSMB1, DNAJA1, RBBP8, RALBP1, GRWD1, NOLC1, SMG6, UFSP2, KRTAP4-11, EIF2S3, EIF3C, TBCD, EIF1, KRTAP5-11, NOC2L, DHX33, ELOC, RNF103-CHMP3, KRTAP5-6, DHFR2, NUP50, EXOSC9, COX17,
HAUS6, RBMX2, H2BC6, ORC1, RPS19BP1, DCTN5, RRM2, TMA16, SEC61G, NSMCE1, UFM1, ZC3H8, TPI1, DNAJC17, NOP10, PABPC1, LETM1, TELO2, RABGGTA, MRGBP, ELP2, PSMD14, NCAPH, FIP1L1, GTF3C3,
DPH3, U2SURP, CDIPT, ARMC5, LSG1, WBP11, PSMD7, ISG20L2, SRSF11, CFAP20, DSN1, PPP1R14B, PRPF4, CENPC, TRIM49D1, ANKLE2, TIMM22, IPO7, NUDC, URI1, CTDNEP1, PDCD7, RBX1, PISD, LCE1F,
FXN, THOC7, GTF3C1, PGAM4, ZWINT, PIGY, BCAS2, ACTR6, LARP1, ATP6V1D, MYL12A, TAF1B, SRF, BPTF, RNMT, NUP35, BYSL, RNPS1, BRAT1, IDI1, WDR7, PREB, RBM25, SYMPK, HDAC3,
AGAP7P, VMA21, KPNA4, TRAPPC11, PPP1R11, CDK2, PSMD4, CSNK1A1, POP4, MYBBP1A, DHX16, NUFIP1, DYRK1A, CWF19L2, THOC5, DDX6, SRP68, MYC, NPAT, POLD2, AHCY, GTF3C2, RMI1, LCE2A, DHX8,
SSX2, BUD31, HINFP, RPAP2, GTF2F2, SMS, NUS1, GET4, RFT1, SP110, INTS8, PSMD12, CAND1, RNGTT, POLR1H, NCKAP1, ALG13, ARPC2, NAE1, NOL12, PSMD13, GEMIN7, RAB1A, HAUS2, DIS3,
PAICS, MIS18BP1, UROD, SNAPC2, ZC3H18, KRTAP4-2, CDC20, TIMCC, DROSHA, DEFB4A, SRP9, ALYREF, TOMM40, DNAJC8, MED14, RBM22, GEMIN2, AMD1, TRA2B, MEPCE, DYNC1H1, CACTIN, FEN1, ICE2, GPHRA,
RMP24, GABPA, CPSF1, UTP11, DNLZ, TAF10, GOLT1B, HNRNPC, LTV1, ALG10B, PDCD5, H2AC6, PNN, TERF1, PPP1R10, ABCF1, CENPA, DPY30, KRTAP5-8, ESS2, BNIP3, MRE11, PRPF6, EIF5, ARPP19,
TM2D2, AATF, LIN52, SRPRB, 729574, HAUS8, PRPF18, OTOP1, UBA2, BRD4, SGO1, WDR26, TXNRD1, TM2D1, SRRT, MED21, IARS2, NOPCHAP1, PHAX, SKA2, ANAPC5, EEF1G, SEC63, RBMXL1, ORC2,
RPL35A, TSG101, EIF2S2, TRMT6, GTF2H3, SFPQ, SRCAP, THOC1, EIF5A, RPTOR, USP10, FBXO5, ARHGAP11A, TMEM183A, UBE2NL, NSMCE4A, ATP6V1H, EXOSC8, SSB, MAGEA2, SHQ1, KRTAP5-1, AP2M1, TRAPPC5, DDX1,
DPAGT1, SUPT4H1, DDX27, PABPN1, CEP55, KIF14, YPEL5, MED7, PIGC, NOB1, DDX5, UGP2, AP2S1, WDR5, LIN9, EEF2KMT, GAK, CCDC59, UBE2D3, UBA5, NUP54, COG3, PFDN4, CSK, PIK3C3,
ESF1, NUP43, STX18, CCDC6, TAF1D, TGFBR1, POLR1A, MVK, VHL, EIF5AL1, SF3B1, NAA25, RBM44, CIAPIN1, ZNF638, MED26, EGR2, NOC3L, FAM25A, EIF3E, RPL37, SENP6, LLPH, NRDC, RRP12,
PTP4A1, MMS22L, MAGOH, RPS25, TRPM7, KRTAP21-1, VBP1, ACIN1, RPAP3, KRR1, LDHA, POLR1E, MT1E, DDX11, USP7, DHX15, WWTR1, XPO5, PRPF40A, NOP9, ATP6V0B, SCAP, LAGE3, CXXC1, CLSPN,
TBL3, WDR55, RNF4, ZCRB1, MTOR, TIPIN, UQCRQ, FAF2, ANLN, AHCTF1, NFS1, NMNAT1, PPIA, PTPN1, UBE2L3, HTATSF1, ABT1, SPANXA2, FSAF1, KDM5B, MAP1LC3B, NKAP, NFYB, INS, EIF2B3,
PMPCA, GGNBP2, HMGCR, ZNF730, TOMM70, INTS3, TRRAP, QARS1, CTAGE9, CAB39, RNF113A, SPDYE1, ARHGAP11B, POM121C, GTF2A1, ZNF431, TMEM258, GNL2, RPF1, MIX23, SLBP, CENPT, ADH5, FKBP1A, DDX41,
CMTR1, NUP107, CFC1, FAM133B, PPP3CB, CDC26, IFNA4, BAZ1B, SURF6, YTHDC1, PRPF3, DDX39B, ATAD5, NOL7, PTPMT1, DNAJC2, ACACA, LCMT1, ZCCHC9, TRAF2, FAU, RAD51C, SLC7A6OS, GBF1, VCY,
TUBG2, KRTAP9-4, NDC80, GINS3, MED9, CRCT1, GGTLC1, CSTF2, USP1, MED10, CENPO, ATP6V1F, KRTAP4-12, MRPL45, TOE1, BTBD7, AAAS, AKIRIN2, SVBP, NUP88, LYPD6B, HUWE1, DGCR8, RTEL1, FNBP4,
NUP214, GPKOW, LCE2C, INTS1, AUP1, BMPR1A, ATP6V0D1, ACTR8, HSPD1, DEXI, BOLA3, TIPRL, HAPLN2, DCP2, TAF13, GTF2F1, EMC7, RAD17, SRP14, VEZT, DEFB114, PIK3R4, TBC1D20, MSTO1, IMMT,
PELP1, ZNHIT3, TUBGCP5, ZNF212, PSMC1, HNRNPH3, TUBGCP3, ELP1, ZNG1A, NXT1, ACTB, GTF2H1, ZNF143, DENR, FBXW11, DDX19A, VPS13D, CCAR1, HSPA8, SYT15, USP17L10, WNK1, GPR61, C22orf46P, IPO13,
H2AC4, VPS72, CTU1, SRSF10, KDSR, CNOT7, BANP, RNF20, EXOSC5, H3C14, CYFIP1, PAQR8, H2BC13, PSMD2, TTI1, RPS10, EDF1, IFITM3, POTEE, DIAPH3, CHMP5, MRGPRX3, ATP6AP1, SLC9B1, KRT86,
VMA12, NDUFB9, SASS6, RPP40, AP1S2, PCMTD2, CUL3, POTEG, ELP3, C17orf58, MCMBP, MAD2L1BP, TACC3, HUS1, CNOT1, CDCA5, CDS2, DDX46, URB1, TIMM29, MCRS1, ZNF492, CKS2, TADA1, POC1B-GALNT4,
DHX38, DRAP1, KIF4A, SLC25A38, VPS16, CNOT9, VPS37A, POTEJ, TYMS, BDP1, UPK3BL1, INTS14, ANXA8L1, RTF2, YPEL1, FCGR1BP, SKA3, ZNF407, PRKACA, NCKAP5L, ZNHIT2, TSEN2, MATR3, CWF19L1, RBSN,
DDX55, GINM1, HNRNPA2B1, RNPC3, SLC25A5, NAA35, EIF4G1, USP37, HSPA13, MED8, ISY1, UNC50, MED18, NCOA5, RNF168, ZNF335, MAD2L2, MED1, ARGLU1, RBM48, KRTAP4-8, HSP90B1, LONRF2, UTP14A, RANBP1,
RPS2, RIC1, POLR1D, ZBTB2, HIGD1A, ANAPC11, MPHOSPH6, HGS, COX20, MCM10, MT1B, CPAMD8, RRP36, NOC4L, PTTG1, BCL2L1, ATP6V0E1, GTF2H2, MED27, TAF2, PAXBP1, GABPB1, ATRIP, MKLN1, LEMD2,
KANSL3, NAA10, SLC39A7, DNTTIP2, ASCC3, SART1, MED19, DSCR4, NXF2, PPP1CA, ELP4, NEK2, MICOS10, DNAJC9, ITM2B, ZNF141, AKR1B15, CENPP, IPO9, FTSJ3, UVRAG, H2AJ, PA2G4, UBE2N, SUMO1,
DEFB105B, H2BC8, MRPL34, RILP, SNRNP35, CRIPTO, RFPL2, VTI1B

Cells: SF539 (Cancer Cell Line)
Setup: Timecourse, 14 Days
Phenotype: cell proliferation
